Gene list: MGS537 Human mixed muscles polyomyositis v normal GSE39454
Species: Homo sapiens
Database: Enrichr library SysMyo Muscle Gene Sets
Study: GSE39454
Set type: genes differentially expressed in disease samples or models against controls
Resource: http://sys-myo.rhcloud.com/

Up-regulated or higher (86):
A2M-AS1 AC093673.5 ACTC1 AGTRAP AKR1A1 ARPC1B C11orf71 C1QA C1QC CALCRL CAP1 CARD6 CCND3 CD14 CDCA5 CENPM CERS5 CKS2 CLDN20 CLIC1 CMTM7 CXCL16 DAPK1 DYNLL1 ELMO1
F13A1 FBP1 FLI1 FOLR2 GASK1B GEM GLB1L2 GNA15 GNAI2 GPX3 GSTO1 IFI16 IFI6 IFNGR2 IMPDH1 INTS3 IRF8 ITGA2 LAMTOR5-AS1 LINC03011 LXN LY6E LY96 MAGEC2 MAML2
MEST NIT2 NME3 NR1H3 OSTF1 PLA1A PPP1CA PRAMEF11 RAB20 RAB32 RAB8A RETREG1 RGL1 RHOJ RNASE6 RP11-403P17.3 S100A16 SERP2 SESN3 SGO2 SLC67A1 SLC9A9 SRGN TAGLN2 THEMIS2
TIMP1 TLNRD1 TLR5 TMSB10 TNFRSF21 VAMP5 WDR24 WDR54 ZBTB25 ZNF414 ZNF582
